# CPC006 VCAP 6H-salermide-120.0

Organism: Homo sapiens
Source: Enrichr library LINCS L1000 Chem Pert
Set type: genes differentially expressed after treatment with a drug or compound
Resource: https://clue.io/

Up-regulated or higher (152):
CD81, CAPRIN1, TMEM97, ASRGL1, ITPR3, NEU2, GJB3, NR0B2, CDC14B, C11orf71, CEP104, ABCC6, SYK, FANCL, CAPN10, CALU, ADH5, ATP11A, MFSD1, BSPRY, SORBS3, EIF1AX, CNTN1, NOTCH1, EPM2A,
ENSA, ABCD3, COL1A1, ZNHIT3, CMAS, RFC5, RBM15B, LAP3, CBFA2T2, JPT2, SLC19A4P, DLEC1, ADAP1, CLDN7, EN1, ACO2, ZNF586, C5, DLGAP4, CACNG5, FBXL12, DNAH6, AK2, DNAAF2, CRISP1,
ESR1, DDX4, NAXD, AURKA, ELAVL4, SOS2, CELF3, CALM3, COX7A2, HSPH1, GLP2R, DCAF10, ARSD, CDC27, TG, IPPK, ART1, ITGA8, CYLD, UTP14A, CLCN7, C2CD5, IGHM, ITPR1, NREP,
PRKCI, GTF3C5, BTD, PHGDH, MNAT1, PLA2G2E, TNFRSF25, EP300, C14orf93, CTF1, EP400, ARID5B, CEP68, HOMER2, ALMS1, GPATCH8, PRCP, ANKRD12, COPZ2, SLC27A3, CA4, SIRT3, ADRA2A, HNF4G, CCL25,
ARHGAP35, DICER1, CACNG4, RFC2, FLJ42627, BATF, DUSP5, ETV2, C6orf47, ZNF787, DSG2, ANKRA2, HK2, ATP6V1F, PPP1CA, HSP90B1, BBS10, CLU, APMAP, SMYD3, CDHR1, ABL1, PPP3CA, HDAC6, APOE,
FOXC2, REG1CP, AASS, KLHL27, MELK, SPAG7, EGFR, XBP1, ABI2, ARHGAP33, CCDC59, GFAP, MIA2, NR3C1, GTF2E2, KIF18B, DGCR11, PPCDC, CCL18, ARL6IP1, GPR107, TAX1BP1, NPRL3, BCR, GABRB3,
JUN, GCFC2

Down-regulated or lower (52):
ABCG1, ACAA1, ACTL7A, ADA, ADD3, AGER, AGGF1, AKAP1, AMELY, ANGPTL4, ANO10, ARHGEF2, ARL1, ARL3, ARMH3, AXIN1, B4GALT7, BGN, BICD2, BLVRA, CABP2, CAD, CAPG, CBX8, CHST3,
COPB2, CTBP2, CUL3, DOC2B, EED, EGFR, ENDOU, EPHB1, EVA1B, FAM135A, FLJ11292, HMMR, HNRNPH2, IDUA, IL1B, KCNJ12, LINC00472, NFIB, NPAT, PDE4DIP, PMAIP1, PSG3, PTPRC, RMC1, STAT5B,
TGFBR2, TIMCC
